Organism: Homo sapiens
Source: Enrichr library LINCS L1000 Chem Pert
Set type: genes differentially expressed after treatment with a drug or compound
Resource: https://clue.io/

Up-regulated or higher (80):
ABCA5 ACAA2 ACSBG1 ADH5 AK2 AKR1B1 ALDH3A1 ALDOA ALMS1 ALOX5AP APMAP APOE ARHGAP33 ARHGAP35 ARHGEF12 ARHGEF17 ARID4B ASIC2 ATP2B1 ATXN1 ATXN2L BHLHE40 CALU CAPN10 CCDC30
CD3G CDC14B CFLAR CLEC1B CLN5 COLQ COPZ1 CROCCP3 DBP DGCR6L DMPK DUSP22 DYRK1B EDEM3 EI24 EN1 FERMT2 FOXI1 FRMPD1 GABRB3 GDF10 GGCX GNL3L GOLGA2 HADH
HLA-DRA IL21R ITGA2B KBTBD2 LINC01565 MTHFD2 NIPSNAP1 NR1H2 NR4A2 NSMAF OPRM1 OR7A5 PGGT1B PLXNB2 PNP PPP2R5D PRDM2 PSMB10 PTMA PTPN22 RAC2 RAD50 SH3BP5 TAF1A TCERG1
TMEM230 TMEM59L TP53 UBQLN2 ZXDB

Down-regulated or lower (97):
- ACOT13 (acyl-CoA thioesterase 13)
- ACTB (actin beta)
- ADAM5 (ADAM metallopeptidase domain 5 (pseudogene))
- ADCY1 (adenylate cyclase 1)
- ADGRE3 (adhesion G protein-coupled receptor E3)
- ADRB2 (adrenoceptor beta 2)
- ALOX12 (arachidonate 12-lipoxygenase, 12S type)
- ALOX12B (arachidonate 12-lipoxygenase, 12R type)
- AMBRA1 (autophagy and beclin 1 regulator 1)
- ANKLE2 (ankyrin repeat and LEM domain containing 2)
- ANKRD12 (ankyrin repeat domain 12)
- APAF1 (apoptotic peptidase activating factor 1)
- APPBP2 (amyloid beta precursor protein binding protein 2)
- ARFIP1 (ARF interacting protein 1)
- ARHGAP26 (Rho GTPase activating protein 26)
- ARHGDIB (Rho GDP dissociation inhibitor beta)
- ARHGEF40 (Rho guanine nucleotide exchange factor 40)
- ARL1 (ARF like GTPase 1)
- ARMC8 (armadillo repeat containing 8)
- ASB1 (ankyrin repeat and SOCS box containing 1)
- ASNS (asparagine synthetase (glutamine-hydrolyzing))
- ASS1 (argininosuccinate synthase 1)
- ASTN1 (astrotactin 1)
- ATP6V1A (ATPase H+ transporting V1 subunit A)
- ATP6V1D (ATPase H+ transporting V1 subunit D)
- ATP8B4 (ATPase phospholipid transporting 8B4 (putative))
- BAD (BCL2 associated agonist of cell death)
- BCAR3 (BCAR3 adaptor protein, NSP family member)
- BTN3A1 (butyrophilin subfamily 3 member A1)
- C2CD2 (C2 calcium dependent domain containing 2)
- C6orf62 (chromosome 6 open reading frame 62)
- CCNC (cyclin C)
- CD47 (CD47 molecule)
- CD84 (CD84 molecule)
- CD86 (CD86 molecule)
- CDH18 (cadherin 18)
- CDKL5 (cyclin dependent kinase like 5)
- CENPA (centromere protein A)
- CHML (CHM like Rab escort protein)
- CIB2 (calcium and integrin binding family member 2)
- CIC (capicua transcriptional repressor)
- CLDN9 (claudin 9)
- COL4A6 (collagen type IV alpha 6 chain)
- COL5A1 (collagen type V alpha 1 chain)
- CYP2D6 (cytochrome P450 family 2 subfamily D member 6 (gene/pseudogene))
- DAXX (death domain associated protein)
- DBN1 (drebrin 1)
- DCAKD (dephospho-CoA kinase domain containing)
- DEGS1 (delta 4-desaturase, sphingolipid 1)
- DOCK5 (dedicator of cytokinesis 5)
- DUOX2 (dual oxidase 2)
- DUSP3 (dual specificity phosphatase 3)
- EED (embryonic ectoderm development)
- EGFR (epidermal growth factor receptor)
- EIF4EBP1 (eukaryotic translation initiation factor 4E binding protein 1)
- EIF4G1 (eukaryotic translation initiation factor 4 gamma 1)
- ELMO1 (engulfment and cell motility 1)
- EML3 (EMAP like 3)
- EPS8L1 (EPS8 signaling adaptor L1)
- FERMT2 (FERM domain containing kindlin 2)
- FRAT1 (FRAT regulator of Wnt signaling pathway 1)
- FRAT2 (FRAT regulator of Wnt signaling pathway 2)
- FUBP1 (far upstream element binding protein 1)
- FXYD3 (FXYD domain containing ion transport regulator 3)
- GAS7 (growth arrest specific 7)
- GFI1B (growth factor independent 1B transcriptional repressor)
- GK (glycerol kinase)
- GNAS (GNAS complex locus)
- GPATCH3 (G-patch domain containing 3)
- GPX7 (glutathione peroxidase 7)
- GRID2 (glutamate ionotropic receptor delta type subunit 2)
- GSTA1 (glutathione S-transferase alpha 1)
- GTF2A1 (general transcription factor IIA subunit 1)
- GUCA2B (guanylate cyclase activator 2B)
- GUCY1A2 (guanylate cyclase 1 soluble subunit alpha 2)
- H2AC8 (H2A clustered histone 8)
- HROB (homologous recombination factor with OB-fold)
- IKBKE (inhibitor of nuclear factor kappa B kinase subunit epsilon)
- IL1B (interleukin 1 beta)
- LAGE3 (L antigen family member 3)
- LRP10 (LDL receptor related protein 10)
- LSR (lipolysis stimulated lipoprotein receptor)
- MYL9 (myosin light chain 9)
- NT5DC2 (5'-nucleotidase domain containing 2)
- OXCT1 (3-oxoacid CoA-transferase 1)
- PRSS23 (serine protease 23)
- PSME2 (proteasome activator subunit 2)
- RAB31 (RAB31, member RAS oncogene family)
- RFX5 (regulatory factor X5)
- RPN1 (ribophorin I)
- SACK1E (scaffolding CK1 anchoring protein E)
- SNCA (synuclein alpha)
- STAT5B (signal transducer and activator of transcription 5B)
- TFDP1 (transcription factor Dp-1)
- TIMM17B (translocase of inner mitochondrial membrane 17B)
- TRAM2 (translocation associated membrane protein 2)
- USP7 (ubiquitin specific peptidase 7)

Set: CPD003 MCF7 24H-5-fluorouracil-10.0
